Organism: Homo sapiens
Source: Enrichr library LINCS L1000 Chem Pert
Set type: genes differentially expressed after treatment with a drug or compound
Resource: https://clue.io/

Up-regulated or higher (18):
- AKT1 (AKT serine/threonine kinase 1)
- ASAP2 (ArfGAP with SH3 domain, ankyrin repeat and PH domain 2)
- AXIN1 (axin 1)
- BTF3P11 (basic transcription factor 3 pseudogene 11)
- CAPRIN1 (cell cycle associated protein 1)
- CCDC144A (coiled-coil domain containing 144A)
- CDKN2D (cyclin dependent kinase inhibitor 2D)
- HAX1 (HCLS1 associated protein X-1)
- HCCS (holocytochrome c synthase)
- NRP1 (neuropilin 1)
- PDE4DIP (phosphodiesterase 4D interacting protein)
- PLS1 (plastin 1)
- PPIA (peptidylprolyl isomerase A)
- SKIC2 (SKI2 subunit of superkiller complex)
- SLC25A13 (solute carrier family 25 member 13)
- ZNF839 (zinc finger protein 839)
- ZRSR2 (zinc finger CCCH-type, RNA binding motif and serine/arginine rich 2)
- ZZEF1 (zinc finger ZZ-type and EF-hand domain containing 1)

Down-regulated or lower (7):
ARL6IP1, ATP2A3, CNOT4, COL4A1, EED, IQSEC3, UBE3C

Set: CPC019 VCAP 24H-BRD-K40949493-10.0
